Organism: Homo sapiens
Source: KnockTF
Method: differential expression after knockdown or knockout of a transcription factor or cofactor; direction is not given

Most changed genes, in the source's order (500):
TPD52, CHIT1, CHRFAM7A, GASK1B, ALDH7A1, CNTN5, MYOF, FHOD3, SAG, ZNF385B, ZFP28, CHN2, PARVG, PHEX, CYP4X1, DCLK1, SCHIP1, SVOPL, MUC17, EFCAB5, DCC, OSBPL1A, SMYD1, DNAH6, ERMN,
SPAG17, RPPH1, USH2A, PRDM6, SCN1A, ABCA9, NAALADL2, LOC100240735, MPPED2, LGI1, CACNA1C, FAT3, FGF12, SGMS2, PRTG, RYR2, ATP6V1G2, NPNT, RASGRF1, ATP2C2, TRPM3, CPM, DENND2A, SAMD3, BNC2,
RIMKLA, PGBD3, ATP8B1, EPS8, ALOX15, CACNB4, NRCAM, MDFI, KCNQ2, LIN7A, CDH2, WBP2NL, PCLO, HLA-DOA, TCL1B, OR6M1, SHISAL2A, B3GAT1, ATP1A4, PTPRK, ELAVL4, AQP2, STOX2, RNASE6, SMAD1,
COL25A1, CELA2A, ESR1, SPOCK1, FBLIM1, SLC9A9, TEKT3, B3GALT5, SPON1, RAP1GAP2, LOC100130950, CYP46A1, HSPA2, PROM2, KRT42P, FFAR2, TCL6, APOA2, ISM2, SLC22A2, KCND3, HHIPL2, FBLN1, GLT8D2, PLXDC1,
KRT78, GJA4, LOC284344, CFTR, LZTS1, PRUNE2, ZMYND15, FLACC1, PSD3, LMOD2, TNFSF15, MATN2, SH2D1A, TMEM105, EYS, DHRS9, PALLD, OLFML2B, SELL, HLA-DMB, RNF112, ZNF382, CDH5, RIMS4, WNT5A,
CDH8, SLC6A1, MEGF11, ARSI, MUC6, WDR38, SLC5A9, SDR9C7, SLC38A11, LAMC2, CACNG7, ATP8B4, UST, SYCP3, RORC, SPEF2, JAML, PDE7B, INMT, LILRA4, GSX2, ULK2, MBP, NRXN3, EPHA8,
ZNF556, LRRC70, PSORS1C1, HEATR4, EFEMP1, F13A1, CAPN11, HTR7, HTR1D, OSCP1, MASP1, PTGR1, INPP4B, IGFBP2, ALLC, ATP4A, SPRR3, SPDYA, DNAI7, STAB2, H4C2, FCN3, ZBTB32, TNC, SEMA3C,
WNT6, KDR, TRPM1, KIAA0319, LPAR6, LMAN1L, FBXO15, C1QL2, LRRTM2, ABI3BP, PDE1C, DPYSL5, ZNF492, C4BPA, CYP4F2, GLOD5, VCAN, SNCAIP, SLC6A4, SPP1, FSIP2, TAGLN3, KMO, NR1H4, LMO3,
DLX3, CCL5, SOX30, TMEM132B, ZNF385D, PSG3, APBB1IP, TNS3, RBP1, LY96, COL16A1, MYO1B, ANGPTL2, MYPN, MMRN1, ZIC1, PLCL2, PPP1R9A, GPR155, SCNN1G, ALCAM, PODN, GCNT1, SULF2, SLC22A25,
MAFB, PCDHA5, ARHGEF38, PSG2, PCDHA10, LY6G6C, SCARNA13, LY6G6F, LRP2, CST7, CDK15, MNDA, MMP10, FAM20C, TMEM150C, KCTD1, MYO10, PGM1, FOLH1, CYP1A1, B3GNT7, SCNN1B, CTAG1B, COLQ, UGT1A7,
CSTA, ADAD2, CYP17A1, MEFV, TREM1, SORL1, COL2A1, SLC5A10, GJB3, GNAT2, FST, DENND2D, CLDN2, TBX15, RAET1K, LILRB4, CMTM7, PSCA, CHI3L2, THSD7A, GRAMD1B, MSH4, NUAK1, COL5A3, OPRK1,
HRH3, WWC1, GNLY, SV2C, MAGEA10, DPP6, SYNE1, TNS4, ITGA11, LRRC4C, GRIK4, TMC2, KCNJ15, GRIK3, NDST3, BMPER, GBX1, RET, ADAMTS15, KRT9, KSR2, NIPAL4, TRIML1, FSD2, SBK2,
CD247, TEDDM1, CGB1, SCG2, CRYBA4, FLJ21408, SCIN, MED12L, PRSS45P, ATXN1, SULF1, CYP26B1, GUCA1A, ANGPT2, DNAH12, OR1F2P, FOXD4L5, SLC22A11, GABRG2, RIPK3, LRMDA, OR2T8, ZIM2, NPM2, PCOLCE2,
PTP4A1, CALB2, C10orf105, H2AC21, LDB2, IRX3, PRKN, STK31, BEST3, CDHR3, ABCG5, NLRP12, KAAG1, BOLL, VSNL1, FAM9A, GRM7, GPHA2, H2AC20, HGFAC, LRRC2, JAG1, SGCB, OLFML1, PRODH2,
TMEM108, GBP1, DYDC2, SLIT2, AZGP1, KLHL38, RIMS2, OR52B2, LGMN, TFCP2L1, CDK14, NEDD9, TRPV5, DPEP3, ADORA1, KRT73, GPX5, DNAJC5G, FAM186A, VIPR1, S100A14, TCL1A, RGL4, ENHO, DDO,
SYNGR4, SLC4A4, CDH7, JPH1, FOXN4, BCL2A1, SLC16A2, SYT8, ABTB3, PLA2R1, CACNA2D1, SORBS2, SLC7A7, HOXB13, C1orf115, ACTG2, CCDC141, GRIK2, MYOZ3, MOBP, FGA, CYP4F22, NR2F1, KCNE1, TCHHL1,
C5orf47, NWD1, KIAA1671, MYH6, ZDBF2, MOG, MYCNOS, LOC283332, PCDH20, TMEM278, ABCA5, ARK2C, TH, SPATA22, HCK, H4C12, PKD2L2, AQP8, FCER2, TRIM55, GNGT1, KCNMB2, ARHGEF4, FHL1, CAPNS2,
RASGRF2, BTBD16, SNX7, CTLA4, GLIS1, CD163, AJAP1, ABCA4, BPESC1, IRGM, EML5, RAG2, CCN6, ACTL6B, CHST8, SYTL2, POU2F3, EIF3IP1, FLVCR2, CLEC4A, MCOLN3, COL20A1, CELF4, APOA4, GRM4,
CCDC3, EPHB1, FBXO43, NSG2, SYNPO2, THEMIS, CNTN2, LRRC14B, CYP2B6, CD300A, CTRC, LAMA4, DGKG, MYRIP, HPYR1, UPK1A, CRYGN, ALDH3B2, BDH1, PCDH7, PSG6, FRG2B, BMP7, KRT17, DGKI,
SIGLEC5, CDH3, SLC16A6, KLB, RHCG, NPHP1, ZC3HAV1L, ABCG1, CCDC27, LDHAL6A, SP140, ASB9, PLXNC1, PRKG2, CDKL1, MYOT, ZNF618, TMEM40, CHST5, NRSN1, CDH12, PADI4, NCF2, CCDC40, WFIKKN2

Perturbed factor: CTBP1 (DataSet_02_41)
